Organism: Rattus norvegicus
Source: Enrichr library DrugMatrix
Set type: genes differentially expressed in rat or human cells and tissues after a compound
Resource: https://ntp.niehs.nih.gov/drugmatrix/

Up-regulated or higher (317):
Mrfap1, Tomm22, Eef1b2, Cmbl, Nudt4, Mrps7, Txnip, Mlip, Fitm2, Pgk1, Bud31, Prdx2, Ptgds, Cavin3, Napa, Chmp5, Tle5, Rab5if, Ndufb11, Atp5pb, Tns1, Hsbp1, Ccl6, Cxxc5, Echs1,
Trim63, Calm3, Cd36, Cox10, Fhl2, LOC100910558, Dnajc8, Mif, C1qbp, Dram2, Gbe1, Chpt1, Hbs1l, Mrpl21, Oxr1, Pxmp2, Rarres2, Plpp7, Higd2a, Washc3, Eef1g, Acat1, Bzw1, Psmd6, Mcee,
Rab21, Dynlt3, Rpl6, Aasdhppt, Fhl1, Mtch2, Clic2, Ndufa3, Dnpep, Tmed10, Eif2s2, Slc25a4, Plbd1, Pgap6, Armc10, Park7, Acaa2, Rexo2, Coprs, Sypl1, Cdk11bl1, Ndufs2, Mrpl41, Ehd4, Ap1s2,
Rps8, Atp1b1, Ndufv2, Spink8, Pitpnb, Gfm1, Uba3, Pacc1, Pln, Tmem134, Coa5, Dus1l, Idh3a, Puf60, Rnase4, Rpp14, Ciao2b, Lrpprc, Bzw2, Mrps35, Rps19, Trnt1, Acot13, Rbbp7, Hccs,
Copz1, Bpnt1, Acsl1, Cycs, Mdh2, Cd1d1, Esd, Sar1b, Slc35f5, Sdhb, Lman1, Prdx1, Atp5f1d, Mrpl53, Timm10, Hspa4, RT1-DMb, Ybx1, Emc2, Hikeshi, Hspe1, Timm8a1, Rangrf, Mrpl3, Med1,
Hmgn1, Ankmy2, Folr1, Cox8b, Suclg1, Pitrm1, Cavin1, Cyb5b, C1h19orf12, Rnf10, Rtl8a, Bnip3l, Ppp2ca, Card19, Ran, Penk, Atp5f1a, Mrpl10, Fmc1, Tnfsf12, Wls, Pole4, Fam162a, Inhbe, Pdp1,
Rps20, Klc1, Ctnnal1, Mrps28, Ddx50, Zfand6, Cs, Ppa1, Ubl4a, Tefm, Cops2, Slc4a1ap, Fyttd1, Atp5mc1, Usp14, Ca14, Thada, Aldh6a1, Atp5f1c, Pecr, Pcmtd1, Ube2g1, Aifm1, Prps1, PMF31,
Tsc22d4, Gask1b, Ybx3, Ddit4l, Rock2, Wdr83os, Hmga2, Hsd17b10, Ubqln1, Psma1, Mpc1, Mtx2, Tmod3, Lamtor2, Igfbp6, Dlat, Rbpms2, Tmem256, Rpl32, Ppp2cb, Pdcd6, Sf3b2, Banf1, Dst, Bfar,
Ccng1, Afg3l2, Slc25a3, Egln3, Etf1, St3gal6, Tmem80, Pkig, Tmem150a, Pcca, Tbca, Arl8b, Hibadh, Ndufb7, Mrps12, Slc25a30, Klhl41, Bckdhb, Mrpl30, Acadm, Smap2, Ckm, Bri3, Gspt1, Rbpms,
Fh, Phb2, Ugp2, Ndufb5, Tcp1, Arl2bp, Ptpn11, Btbd1, Aqp7, C7h8orf82, Bhlhe41, Lsm14a, Mrpl43, Gtf2h5, Auh, Mmp14, Plpp3, Sdhd, Swi5, Tpm4, Cacybp, Tsen34, Pgm5, Coq7, Isoc2b,
LOC690109, Pcbp1, Mtres1, Zc3h15-ps3, Ube2l3, Clu, Stat3, Krcc1, C20h6orf136, Rpl23, Cert1, Tceal8, Lix1l, Hddc3, Tnni3, Tmem147, Cdc42, Snw1, Fundc1, Fech, Mrpl42, Ccnt2, Tnni3k, Ccdc47, Ddx6,
Sertad2, Decr1, Atp5po, Raly, Fam174a, Txlnb, Psmd2, Ndufb10, Cyp51, Akap17a, Ldhal1, Cox7b, Timm21, Mrps18b, Mef2a, Sumo3, Nudt3, Qki, Scp2, Ubl3, Etfb, Hspb6, Tspan3, Uqcrc2, Gja1,
Cpt2, Ngdn, Tmem11, C10h1orf35, Gatad2b, Cox7a2l, St3gal5, Bola3, Dusp7, Bag3, Dstn, Snrnp27, Uqcrh, Cisd1, Mrps30, Rhot1, Tmem14c

Down-regulated or lower (282):
Shisa5, Rnpep, Cryab, Col6a1, Col4a5, Myadm, Hadh, Pnrc1, Atp5mc2, Glod5, Acadvl, Jtb, Cox6a2, Ccni, Plcg1, Flna, Ndufb8, Clic4, Sptbn1, Ramp2, LOC120101643, Kmt2b, Ywhah, Tarbp2, Retsat,
Zfp36l1, Lmcd1, Stt3b, Hspa8, Acads, Sulf2, Tln1, Anp32e, Cdipt, Bsg, Agrn, Rps11, Nek7, Irf2bpl, Dnaaf9, Mrpl17, Nlgn2, Ypel3, Acadl, Htra3, Resf1, Tcp11l2, Arhgap21, Gpx3, Nomo1,
Ppp1r3c, Tuba1b, Akr1b1, Tacr1, Eef2, Dhrs7c, Trim72, Tpd52l1, Psmb7, Sgcb, Naxe, Myh9, Enc1, Rhoa, Timp4, Smpd1, Pfdn5, Mylk3, Plbd2, Casq2, Csrp3, Selenop, Pdk4, Col5a3, Nap1l4,
Hhatl, Hprt1, Per1, Kcnk3, Ppif, Babam2, Cacna2d1, Lmod2, Dync1li2, Rps6, Lamtor1, Marchf6, Vegfb, Dennd5a, Pccb, Pkp2, Mfn2, Orai1, Sorbs2, Eln, Mrpl15, Fos, Cox5a, Sert1, Ak3,
Nr0b2, Rpl10, Alas1, Npc2, Psmc2, Slc12a7, Hand1, Igfbp5, Tmem82, Ccdc141, Kgd4, Gstp1, Grn, Crat, Psme1, Nrep, Htra1, Cbx6, LOC100125365, Cdkn1a, Jup, Vdac3, Slc38a2, Tmem126a, Kdelr1,
Sgta, Mrpl18, Hspb7, Col2a1, Ifngr1, Eif2b4, RGD1561181, Vim, Mast4, Urgcp, Acta2, Khdc4, Araf, Fkbp1a, Furin, Cdv3l1, Col6a3, Rmi1, Wdr13, Zfp219, Myl3, Ldha, Npm1, Cd74, Ltbp4,
Use1, Alpk3, Id3, Gpc1, Cebpd, Hipk1, Tob2, Miga2, Smad5, Sod2, Itgb1bp2, Col4a1, Cavin2, Phldb1, Dot1l, Scn1b, Rps15, Glul, Atp5mc3, Poglut3, Got2, Cidea, Tmem50a, Nnt, Depp1,
LOC685548, Ccn2, Hrc, Urod, Man2c1, Pacsin2, Aoc3, Zcchc7, Ehd2, Actn2, Adamtsl4, Ibsp, Bmal1, Rab11fip5, Tsc2, Akt1, Esam, Mgp, Pcolce, Lamb2, Gclm, Ndufa5, Tpt1, Rbm39, Dusp3,
Zeb1, Pabir1, Cfl1, Ube2j2, Jam2, Cuta, Ldhb, Tnfrsf12a, Fermt2, Trak2, Obscn, Popdc2, Rrad, Plekhf1, Tmod1, Tie1, Ccdc80, Sln, Sparcl1, Tyrobp, Slain2, Pttg1ip, Pdlim3, Dsp, Baiap2,
Xirp1, Mybpc3, Tppp3, Csrp1, Btf3, Sorbs1, Rps10, Rps17, Tcf4, Srsf11, Ctbp1, Tspan12, Ppfibp1, Ap2m1, Mgll, Sesn1, Arap1, Sh3bgr, Phospho1, Pgam1, Tsc22d1, Kiaa1191, Pdk1, Kcnt1, Ncln,
Ndrg4, Apoe, Tmem9b, Sub1, Hcfc1r1, Tmem38a, Atf3, Ndufa10l1, Tmed9, Shank3, Cops9, Mbd3, Btg2, Mims1, Fth1, Dcn, Plat, Map1a, Hadhb, Scn7a, Rack1, Slc4a3, Atp5mf, Plec, Mmp15,
Man1c1, Acta1, Sparc, Akr1a1, Tfam, Tmem223, Mpst

Set: Cortisone-206 mg/kg in CMC-Rat-Heart-5d
